Organism: Mus musculus
Source: Enrichr library HDSigDB Mouse 2021
Set type: gene signatures collected for Huntington's disease research
Resource: https://www.hdinhd.org/

Genes (23):
Uqcrc2, Dnaja3, Hadhb, Slc25a5, Dlst, Vdac2, Hspa9, Hspa1a, C1qbp, Hspa1l, Mapk1, Atp5pb, Ppp2ca, Pkm, Hspa1b, Ptcd3, Dbt, Bckdk, Polr2e, Tfam, Prdx3, Hspa2, Bcl7c

Gene list: Drp1 Binding Mitochondrial Proteins In Neurons Derived From HD patient-iPS Cells PMID30914652
Study: PMID:30914652
